Organism: Homo sapiens
Source: Harmonizome dataset Carcinogenome Chemical Perturbation Carcinogenicity Signatures
Set type: small molecule perturbation
Association: gene-small molecule perturbation associations by differential expression of gene following small molecule perturbation
Measurement: gene expression by L1000 assay

Increased expression (26):
- MAMLD1 (mastermind like domain containing 1)
- RPL39L (ribosomal protein L39 like)
- TAC4 (tachykinin precursor 4)
- CLPX (caseinolytic mitochondrial matrix peptidase chaperone subunit X)
- CBR3 (carbonyl reductase 3)
- ABCC5 (ATP binding cassette subfamily C member 5)
- ADRB2 (adrenoceptor beta 2)
- STIMATE (STIM activating enhancer)
- KLHL21 (kelch like family member 21)
- JADE2 (jade family PHD finger 2)
- PPARG (peroxisome proliferator activated receptor gamma)
- SNAP25 (synaptosome associated protein 25)
- CEBPD (CCAAT enhancer binding protein delta)
- CCL2 (C-C motif chemokine ligand 2)
- E2F2 (E2F transcription factor 2)
- NUDT9 (nudix hydrolase 9)
- MAP7 (microtubule associated protein 7)
- HSPA1A (heat shock protein family A (Hsp70) member 1A)
- SKIC2 (SKI2 subunit of superkiller complex)
- TIAM1 (TIAM Rac1 associated GEF 1)
- SPTAN1 (spectrin alpha, non-erythrocytic 1)
- CYCS (cytochrome c, somatic)
- TBP (TATA-box binding protein)
- FRS2 (fibroblast growth factor receptor substrate 2)
- ARID4B (AT-rich interaction domain 4B)
- PCDHB11 (protocadherin beta 11)

Decreased expression (23):
- ADI1 (acireductone dioxygenase 1)
- TARBP1 (tRNA guanosine 2 -O-methyltransferase TARBP1)
- NT5DC2 (5'-nucleotidase domain containing 2)
- TRIB3 (tribbles pseudokinase 3)
- OXA1L (OXA1L mitochondrial inner membrane insertase)
- LDHD (lactate dehydrogenase D)
- ST6GALNAC2 (ST6 N-acetylgalactosaminide alpha-2,6-sialyltransferase 2)
- CNDP2 (carnosine dipeptidase 2)
- RGS2 (regulator of G protein signaling 2)
- SLC7A5 (solute carrier family 7 member 5)
- CDC25B (cell division cycle 25B)
- EIF5 (eukaryotic translation initiation factor 5)
- DNTTIP2 (deoxynucleotidyltransferase terminal interacting protein 2)
- DNM1L (dynamin 1L)
- RNF167 (ring finger protein 167)
- HERPUD1 (homocysteine inducible ER protein with ubiquitin like domain 1)
- PKIG (cAMP-dependent protein kinase inhibitor gamma)
- PHKG2 (phosphorylase kinase catalytic subunit gamma 2)
- PDHX (pyruvate dehydrogenase complex component X)
- ATP6V1D (ATPase H+ transporting V1 subunit D)
- RHEB (Ras homolog, mTORC1 binding)
- ZNF586 (zinc finger protein 586)
- DNAJC7 (DnaJ heat shock protein family (Hsp40) member C7)

Gene list: CRCGN009_HEPG2_24H:P23
2,5-dithiobiurea 2.45 um perturbation at 24 h in HEPG2 (Carcinogenome)
